# LJP007 MCF7 24H-PHA-767491-0.37

Organism: Homo sapiens
Source: Enrichr library LINCS L1000 Chem Pert
Set type: genes differentially expressed after treatment with a drug or compound
Resource: https://clue.io/

Up-regulated or higher (33):
ABCC4, AK4, ASS1, BASP1, BEX1, CHIC2, CLDN3, CLPX, CPE, CXADR, DHRS2, F2RL1, FHL2, GNAI1, GPX1, HSPA1A, ILK, LDHB, NEAT1, P4HTM, PABPC4, PLA2G4A, PRDX4, RAMP1, RPS4Y1,
SEL1L3, SLC3A1, TFPI2, TMEM158, TMSB15A, TSPAN3, VCAM1, VDAC1

Down-regulated or lower (40):
NQO1, NEBL, ABCA8, SORL1, SLPI, JCHAIN, TNNC1, SLC7A5, LTF, SLC11A2, LPAR6, CFD, PTCH1, CPNE3, H1-0, GPRC5A, XIST, MKNK1, CSTA, DENND1B, LGALS1, GPX3, EREG, ZIC1, NIBAN1,
DNAJB6, GZMB, TMEM41B, NUPR1, PCDH9, CD14, ARHGAP32, SERPINF1, DHRS3, CEACAM1, GZMA, ATF5, RTN2, AZGP1, GRIA2
